K562 CELECOXIB 10UM 24H
Homo sapiens, Enrichr library Sciplex Drug Perturbation Signatures 2025

Set type: genes differentially expressed after treatment with a drug or compound
Resource: https://jaspar.elixir.no/

Up-regulated or higher (498):
ABO, ACD, ACSL3, ACTG1, ACTN1, ACTN4, ACTR2, ACTR3, ADAM10, ADGRV1, AFF1, AGAP4, AKAP9, AMOTL1, ANAPC16, ANKFY1, ANKRD11, ANKRD28, ANXA11, AP2M1, APOE, ARB2A, ARCN1, ARFGEF2, ARHGAP5,
ARID1A, ARID4B, ARL15, ARPC3, ARTN, ASH2L, ASXL2, ATAD2B, ATF6, ATG7, ATP2A3, AVL9, AZIN2, BABAM2, BACH2, BCAS3, BCAT1, BCL2L2-PABPN1, BCLAF1, BCOR, BICRAL, BIRC6, BMAL2, BMS1, BPTF,
BRCA1, BSDC1, BTBD9, BUD23, CABIN1, CBFA2T3, CCDC91, CCT6A, CD53, CDC16, CDC42BPB, CDC42SE2, CDH12, CDK13, CDK17, CDKAL1, CENPF, CEP135, CEP290, CHD4, CHML, CLASP2, CLEC16A, CLIP1, CLSTN1,
CLTC, CMBL, CMC4, CNOT2, CNOT4, CNST, COA1, COLGALT2, COPA, COPE, COPG2, COX7A2, CPEB3, CPPED1, CRADD, CREB1, CSNK1A1, CSTF3, CTCFL, CTDSPL, CTNNAL1, CTSB, CTSD, CWC22, DARS1,
DCTN4, DCTN5, DDX42, DDX50, DDX6, DGCR8, DHCR7, DHFR, DHX33, DLG5, DMXL1, DNAJC7, DSCAM, ECE1, EIF1, EIF3B, EIF4ENIF1, EIF4G1, ELP2, EML2, ENO1, EPRS1, ERC1, ESYT2, EXOC4,
FAM168B, FAM178B, FAM193B, FAM20B, FANCD2, FBXO46, FNDC3B, FOSL1, FTH1, FTL, FXYD5, G3BP1, GALK2, GAPDH, GATA1, GATA3, GFPT1, GK5, GLG1, GLYR1, GMNN, GMPR, GNAQ, GNB4, GOLGA2,
GOLGB1, GON4L, GP6, GPBP1, GPBP1L1, GRB10, GRID1, GYS1, HADHA, HADHB, HARS1, HBG1, HBS1L, HECTD1, HIF1A, HMGB2, HMGCS1, HOMER1, HOOK2, HPCAL1, HSDL2, HSP90AB1, HYCC1, IFITM3, IGF1R,
IGF2R, IL6ST, INO80, IQGAP2, ITGA2B, JARID2, JMJD1C, KANSL1, KCMF1, KDM6A, KIAA0319L, KIDINS220, KIF13A, KLHDC10, KMT2B, KPNA6, KPNB1, KRT18, KRT8, KRTAP11-1, KTN1, LAP3, LAPTM5, LARP1, LCLAT1,
LEPROT, LETM1, LIMS1, LMAN1, LMNA, LOC112694756, LPIN1, LRP8, LRRC41, LRRC8B, LSM14A, LSM8, LTBP1, LY6E, LYPLA1, LYST, LYZ, MACROH2A1, MAP1B, MAP3K2, MAPK14, MARCHF3, MARCHF6, MARCHF7, MBD4,
MBNL1, MBTD1, MCM4, MED15, MED4, METAP2, MICU1, MLXIP, MOB1B, MRPL13, MRPS9, MTF2, MTHFR, MTMR14, MUSK, MYH9, MYO9B, NALF1, NBEAL2, NBR1, NCK2, NCOA3, NEK7, NEMF, NFE2L3,
NIPSNAP2, NOLC1, NOP14, NPLOC4, NR2C2, NR6A1, NSD1, NSD2, NUCB1, NUMA1, NUP214, NUP35, NUP58, NVL, OFD1, OXR1, P2RX1, PAICS, PARD3, PARD3B, PARP4, PCCB, PCM1, PCMT1, PCMTD1,
PDIA6, PDPK1, PFKFB4, PFN1, PGK1, PHACTR2, PHC3, PHF19, PHKB, PHLDA1, PI4KA, PIAS1, PIGU, PIK3R1, PJA2, PKM, PLCL1, PLEC, PML, PMS2, POGZ, POLA2, POLR1D, POLR2A, POTEF,
PPP1R12B, PPP1R8, PPP2R5C, PPP4R1, PPP4R3B, PPTC7, PRAME, PRDX5, PRKDC, PRKRIP1, PRPF40A, PRRC2C, PSMD7, PTBP1, PTBP3, PTH2R, PTTG1IP, RAB10, RAB14, RAB1A, RAB27B, RAB6A, RACK1, RAD23B, RALGAPA2,
RANBP2, RAP1B, RB1CC1, RBBP6, RBM25, RBM3, RBMX, RELN, REPS1, RHAG, RICTOR, RLF, RNASE3, RNF213, RNGTT, RPF2, RPL10A, RPL18, RPL21, RPL23, RPL23A, RPL27, RPL28, RPL32, RPL36A,
RPL37A, RPL4, RPL8, RPLP1, RPLP2, RPS11, RPS13, RPS16, RPS18, RPS2, RPS27, RPS3, RPS5, RPS8, RPS9, RRAS2, RSF1, RUFY1, RUNX1, SAE1, SAP130, SBF2, SCAF8, SCAMP2, SCD,
SDC3, SDCCAG8, SEMA3C, SERBP1, SERPINB9, SESN2, SET, SFSWAP, SFTPA2, SIK2, SIN3A, SLC23A1, SLC25A37, SLC25A42, SLC37A3, SLC39A14, SLC39A6, SLC7A5, SMARCC1, SMYD4, SNRPD3, SNX29, SOCS4, SPAG9, SPPL2B,
SPPL3, SPTA1, SQLE, SQSTM1, SRP72, SRRM2, SRSF4, SSBP3, SSR3, STAT3, STAU2, STMN1, STXBP5, SUMF1, SUMO2, SUPT3H, SYNJ1, TAF1, TAF1D, TAPBP, TARS1, TAX1BP1, TBC1D5, TCF12, TEX15,
TGFB1, TGFBR1, TJP2, TLK1, TLK2, TMBIM6, TMCC1, TMEM116, TMEM123, TMEM131, TMEM165, TMEM217, TMEM242, TMEM263, TMEM267, TMSB10, TNRC6B, TP53BP2, TPI1, TRIM44, TRIM56, TRIP11, TRIT1, TTC17, TTC7B,
TTC9C, TUBA1B, TUBB, TUBD1, TULP4, TUT4, TWSG1, TXNRD1, UBE2D3, UBE2J2, UBE4A, UBL4A, UBR3, UNK, UROD, USP12, USP47, UTRN, UXT, VCL, VEGFA, VIM, VPS13C, VPS35, VPS54,
WARS1, WASF2, WBP11, WDR36, WDR37, WDR59, WEE1, WWP1, XPO1, XPO5, XRN1, XYLB, ZBTB7A, ZC3H13, ZCCHC8, ZFAND6, ZNF106, ZNF276, ZNF33B, ZNF43, ZNF638, ZNF644, ZNF83

Down-regulated or lower (500):
AAK1 ABCA3 ABCB10 ABCB8 ABCC4 ACACA ACAP2 ACO2 ACSL4 ADAMTS3 ADAR ADGRB3 AFF4 AFG2A AFMID AFTPH AGAP1 AGO3 AGPS AHCTF1 AIG1 AK1 AKAP11 ALDH1A1 AMBRA1
ANK1 ANKIB1 ANKRD17 ANKS1A ANO10 AOPEP AP2B1 ARHGAP11B ARHGAP17 ARID1B ASH1L ASPM ATP11A ATP1B3 ATP2A2 ATP5F1C ATP6V0E1 ATRX BAZ1B BMP2K BMPR1A BMPR2 BRAF BZW2 CA8
CAB39 CALN1 CALR CAMKMT CAPN1 CARD8 CATSPERB CC2D1A CCDC12 CCND3 CCNF CCNY CCT3 CDC123 CDC42SE1 CDK12 CDK6 CDK8 CDYL CELF1 CENPC CEP83 CHCHD10 CHCHD2 CHD9
CHST11 CLIC4 CLINT1 CLIP2 CMIP CMSS1 CNOT1 CNOT10 COTL1 CPEB4 CPED1 CPSF2 CPSF4 CR1L CRBN CRCP CREBBP CRKL CRPPA CSE1L CSMD1 CSNK2A2 CSPP1 CTBP2 CTCF
CTNNA1 CTSC CUX1 CYFIP1 DBF4B DCAF10 DCAF6 DDI2 DGKH DHRS3 DHX15 DHX9 DIAPH1 DIP2A DIP2B DLG1 DLGAP3 DMD DNAJC9 DOCK11 DOCK8 DPM1 DSTYK ECPAS EFTUD2
EGLN1 EIF4G3 EIF5B ELL2 ELOVL6 ENPP3 ERCC8 ERI1 ERI3 ESRRB ETV6 EZH2 FAM13B FAM168A FAM193A FAM222B FASTKD1 FBXL13 FBXO17 FBXW11 FGF13 FHIT FLNB FN1 FNDC3A
FOXJ3 FOXP1 FUS FZR1 GAN GART GATAD2B GCLM GDA GIT2 GMDS GNGT1 GOLGA4 GOLIM4 GPCPD1 GPR137 GSTP1 GULP1 H2BC15 HDLBP HERC1 HERC2 HERC4 HM13 HNRNPC
HNRNPF HNRNPM HNRNPR HNRNPU HOXB3 HSPA5 HSPG2 HYOU1 IFT25 IGF2BP2 IGF2BP3 IMMP2L IMMT IPO9 ITFG2 ITPRIP KCNQ5 KDM5A KHDC4 KLHL2 KMT2A KMT2E KNTC1 KYAT1 KYNU
LAPTM4B LARP4B LARS2 LDAH LDLR LRRFIP2 LYN LYRM4 MACF1 MAD1L1 MAGT1 MAN1A1 MAP3K3 MAP3K5 MAP3K7 MAP4 MAPK1 MAPK6 MARK4 MAST2 MASTL MAZ MCPH1 MCU MDN1
MED13 MEIS2 MELK METTL16 MFGE8 MICAL2 MITF MKI67 MKLN1 MLLT10 MMS22L MOB3B MORF4L2 MPG MPP2 MRPS27 MTHFD1L MTMR3 MTREX MYB MYO18B MYO1D MYO3B MYO9A MZF1
N4BP2L2 NAA25 NADK NASP NCALD NCAM2 NCAPG2 NDRG3 NEDD4L NEK1 NETO2 NF1 NFATC2 NFIA NFX1 NGLY1 NIBAN1 NIPBL NMT1 NMU NOL4L NOL9 NPTN NRDC NT5C2
NUFIP2 NUP160 NUP210 NUP98 OGDH OSBPL3 P4HB PABPC1L PARK7 PCGF6 PCSK7 PDE3B PDE8A PHF3 PI4KB PIBF1 PICALM PIP5K1B PIP5K1C PITPNM2 PKIB PKP4 PLA2G12A PLEKHA5 PNPT1
POLA1 PPARGC1B PPIB PPIG PPM1E PPM1G PPP1R12A PPP2R5A PPP3CA PRIM2 PRKAA1 PRKCA PRKCB PRPF3 PRRC2A PSMA1 PSMA3 PSMB3 PSMD1 PSMD14 PSMF1 PTPN11 PTPN7 PTPRA PTPRC
PTPRS PUM1 PUS7 RAB3GAP1 RAB3GAP2 RABEPK RABGAP1L RAD54L2 RAI14 RANBP9 RAPGEF2 RBBP7 RBM6 RBPJ RCC1 RCC1L RCL1 RERE RFC2 RFC3 RHBDD2 RHOH RIOK1 RIPK1 RIPOR3
RNF149 RNF216 RNF24 RNF38 RNPS1 ROCK1 RORA RPL22 RPL27A RPL30 RPL34 RPL7L1 RPN2 RPS15 RTN4 SACK1A SAMSN1 SAMTOR SCAI SCAND3 SCAP SCARB1 SCFD2 SCLT1 SCMH1
SEC24B SEC61A1 SELENOF SEMA3A SEPTIN9 SETD2 SFXN5 SGMS1 SIK3 SIL1 SIPA1L1 SLC16A1 SLC20A2 SLC25A21 SLC30A6 SLC30A7 SLC39A11 SLCO2B1 SLTM SMAD2 SMARCA2 SMC6 SMCHD1 SMYD3 SNRNP70
SNX13 SOX6 SREK1IP1 SRGAP2 SRPK1 SRPK2 SS18 SSR1 SSX2IP ST6GAL1 STAG2 STAT5B STIL STK11 STRN3 SUN1 SZRD1 TAC4 TAF15 TAF2 TAF3 TAOK1 TBC1D14 TBCA TBCD
TBCE TBCK TBL1XR1 TENM1 TES TET1 TFCP2 TGFBR3 TMEM135 TMEM168 TMEM181 TMEM87A TMOD1 TNIK TNPO3 TOMM70 TOP2B TOP6BL TRAPPC8 TRIM24 TRPC4AP TSC22D2 TSPAN5 TTC28 TTC3
TUBB6 TUBGCP4 TUSC3 TXLNG TYK2 UBA2 UBAC2 UBAP2L UBE2D2 UBE2G2 UBE2H UBE2K UBE2L3 UBE3C UBR5 UPF3A USP14 USP15 VCP VDAC2 VHL VPS45 VPS8 VRK1 VTI1A
WRN WWC2 WWOX XRCC6 YAF2 YES1 YIPF6 YLPM1 YME1L1 YWHAG ZBTB35 ZBTB38 ZC3H7B ZC3HAV1 ZDHHC14 ZDHHC7 ZEB2 ZFP91 ZFPM2 ZMYM4 ZMYND8 ZNF215 ZNF407 ZNF431 ZNF609
